Organism: Homo sapiens
Source: Enrichr library LINCS L1000 Chem Pert
Set type: genes differentially expressed after treatment with a drug or compound
Resource: https://clue.io/

Up-regulated or higher (221):
ABAT, ABCE1, ABCF2, ABI2, ACKR4, ACLY, ACO2, ACOT9, ADAM2, ADAM20, AGRN, AKAP9, ALDH3A1, ALDH3A2, ALDH4A1, ALDH9A1, ALDOA, ALG6, ALOX5AP, AMZ2, ANKRA2, ANKRD12, AOX1, AP2S1, AP3S2,
APBB2, APC, APLNR, APLP1, APOE, APP, ARHGAP11A, ARHGAP12, ARMCX6, ASAP3, ASMT, ATP6V0A1, AURKA, BABAM2, BAX, BET1, BHLHE40, BNC2, BNIP3, BTBD1, BTF3P11, BTN2A1, BTN3A3, C6orf62, CANT1,
CAPG, CASKIN2, CCDC40, CCL18, CCR3, CD33, CD3E, CD4, CD80, CD81, CD8B, CDC14B, CDH9, CEP85, CHCHD7, CHERP, CHRNA3, CLCN6, CLEC1B, CMPK1, CNNM3, COL18A1, COMT, COPS8, COX7A2,
CPNE3, CRADD, CRY2, CRYGB, CRYGC, CXCR6, CYLC1, CYLD, CYP1A2, DAG1, DCAF6, DDIT4, DDR2, DDX52, DDX60, DENND3, DGKE, DHRS12, DIPK2B, DKC1, DKK3, DLK2, DMP1, DNAJB2, DNAJB4,
DOC2A, DRD1, DSC3, DTNB, DYNC2LI1, EBP, EDNRA, EHD4, ELK1, ENDOU, EP300, ESYT1, ETAA1, FAM182B, FAM53B, FASTKD5, FBXO24, FGFR4, FNDC4, FOSL1, FSHB, FSHR, FZR1, GAL, GALR2,
GATA2, GATA3, GFAP, GINS2, GJB5, GNA15, GNAI3, GOLGA1, GOSR2, GP9, GPRASP3, GRM1, GYS1, HDGFL3, HEG1, HEMK1, HFE, HLA-F-AS1, HMBS, ID2, IDH1, IDH2, IFT122, IFT74, IGF1R,
IKBKE, IL1R2, INPP5B, IQGAP1, ITGAE, ITGBL1, JAK2, KAT2B, KCNA3, KCNC3, KCND3, KCNK10, KDM6A, KIF17, LHX1, LMF2, MBNL2, MEST, METTL4, MIF, MTF2, MTHFR, MYO9B, NOC2L, NR3C1,
NRF1, NRG1, NRSN2, NRTN, NRXN2, OSBPL7, P2RY2, PCDHB17P, PELO, PGM1, PKP3, PLEKHH3, PMAIP1, PMM2, PODNL1, POGLUT2, POLR2K, PRKG1, PROS1, PRSS22, PSMF1, PTK2, PTPN12, PTPRCAP, RBM6,
RHOV, RMC1, RPAP1, SMIM7, SNAP25, SPIDR, STAMBP, SYTL2, TCF4, TDRD3, TEDC2, TGFBR2, TMEM258, TMEM94, TMEM97, TRIM2, UBE2C, VAMP1, VAV3, ZNF329, ZNF821

Down-regulated or lower (50):
- AAMDC (adipogenesis associated Mth938 domain containing)
- ABCB6 (ATP binding cassette subfamily B member 6 (LAN blood group))
- ABCD3 (ATP binding cassette subfamily D member 3)
- ACVR1 (activin A receptor type 1)
- ALDH18A1 (aldehyde dehydrogenase 18 family member A1)
- AP3D1 (adaptor related protein complex 3 subunit delta 1)
- ARPC4 (actin related protein 2/3 complex subunit 4)
- BCR (BCR activator of RhoGEF and GTPase)
- C5 (complement C5)
- CEP76 (centrosomal protein 76)
- CPD (carboxypeptidase D)
- CRTC1 (CREB regulated transcription coactivator 1)
- DDX28 (DEAD-box helicase 28)
- DUSP4 (dual specificity phosphatase 4)
- DYNLT1 (dynein light chain Tctex-type 1)
- E2F4 (E2F transcription factor 4)
- EIF2S1 (eukaryotic translation initiation factor 2 subunit alpha)
- EIF3M (eukaryotic translation initiation factor 3 subunit M)
- ENTREP3 (endosomal transmembrane epsin interactor 3)
- ERBIN (erbb2 interacting protein)
- FLJ42627 (uncharacterized LOC645644)
- GADD45B (growth arrest and DNA damage inducible beta)
- GINS1 (GINS complex subunit 1)
- GLO1 (glyoxalase I)
- GRIK1 (glutamate ionotropic receptor kainate type subunit 1)
- GRN (granulin precursor)
- IGFALS (insulin like growth factor binding protein acid labile subunit)
- JPT2 (Jupiter microtubule associated homolog 2)
- LRPAP1 (LDL receptor related protein associated protein 1)
- MIS18A (MIS18 kinetochore protein A)
- PDE4DIP (phosphodiesterase 4D interacting protein)
- PLCE1 (phospholipase C epsilon 1)
- PODXL (podocalyxin like)
- POLR3F (RNA polymerase III subunit F)
- PPWD1 (peptidylprolyl isomerase domain and WD repeat containing 1)
- PSMC4 (proteasome 26S subunit, ATPase 4)
- PTPN1 (protein tyrosine phosphatase non-receptor type 1)
- RFPL2 (ret finger protein like 2)
- RFX5 (regulatory factor X5)
- RPS6 (ribosomal protein S6)
- SLC29A1 (solute carrier family 29 member 1 (Augustine blood group))
- SLC30A10 (solute carrier family 30 member 10)
- SLC38A6 (solute carrier family 38 member 6)
- SLC38A7 (solute carrier family 38 member 7)
- SMYD3 (SET and MYND domain containing 3)
- SNHG20 (small nucleolar RNA host gene 20)
- SRGN (serglycin)
- STAT5B (signal transducer and activator of transcription 5B)
- TOX4 (TOX high mobility group box family member 4)
- URI1 (URI1 prefoldin like chaperone)

Set: CPC006 HA1E 24H-BRD-K53903639-80.0
